Organism: Mus musculus (genes given as human orthologs)
Source: ChEA3 benchmark signatures
Content: genes that go up after a single transcription factor is knocked out, knocked down or overexpressed (GEO study)

Genes (178):
A2M, AASS, ABHD3, ABO, ACOD1, ADGRA1, ADORA2B, AGTR1, ALDH1A1, ALDH1A2, ALDH6A1, AMOTL1, ANGPTL2, ANK1, ANKFN1, AQP9, ARG1, ASRGL1, ATP6V0D2, AZGP1, BHLHA15, BMPR1B, BOK, CAD, CALN1,
CAMK2B, CBS, CCBE1, CCL20, CCL28, CCL3, CCND2, CD80, CDHR1, CEACAM20, CFAP69, CHODL, CHRM3, CITED1, CLCA1, CLCA2, CLEC4D, CLEC4E, CNTFR, CNTNAP2, COL10A1, COL15A1, CORO6, CPN1, CPNE5,
CRABP1, CTNNAL1, CXCL2, CYP2E1, CYP7B1, DACT1, DDO, DEFB1, DERL3, DGKH, DOC2B, DUOXA1, EDNRB, EGF, EIF4EBP1, EPPIN, ERBB4, ERO1B, FABP5, FAH, FAM184A, FHL5, FNDC5, GC, GCNT4,
GGT1, GGTA1P, GJA1, GPNMB, H2BC6, HDAC9, HEY1, HNF4A, HTR2B, ICA1L, IL1A, IL5, KCNN4, KDELR3, KLF8, KRTAP3-3, LHFPL6, LPO, LRRC32, LRRC52, LRRC75B, MASP2, MIA, MME, MMP12,
MMP13, MSR1, MYO7B, NAV3, NKX3-1, NRN1, NXPE2, NXPE4, OBP2A, OLR1, ONECUT2, P4HA3, PADI2, PAK6, PALMD, PAPSS2, PATE4, PHLDA2, PIEZO2, PKNOX2, PLA1A, PLOD2, PPBP, PPP1R3C, PRLR,
PRR9, PRSS53, PYCR1, QPCT, R3HDML, RANBP17, RASL11B, RAVER2, RGS2, RGS4, RGS5, RIMKLB, RXRG, S1PR3, SCNN1B, SEMA3A, SERPINE1, SHISA2, SLC16A10, SLC16A12, SLC1A2, SLC22A1, SLC25A43, SLC26A4, SLC6A2,
SLC7A8, SLC9A2, SLITRK6, SPINK14, SPINK5, SPINK6, SPON1, SPP1, SSTR2, ST3GAL4, STC2, STEAP1, STEAP4, SYTL5, TAC1, TACR3, TBC1D24, TDRD5, TENM4, TM4SF4, TMEM108, TNC, TREM1, TRPV6, TTC7B,
TTR, WFDC3, WFDC8

Experiment: KLF5 KO MOUSE GSE58719 CREEDSID GENE 2318 UP
